Organism: Mus musculus
Source: Enrichr library RNA-Seq Disease Gene and Drug Signatures from GEO
Set type: genes differentially expressed between conditions of a GEO RNA-seq study
Resource: http://www.ncbi.nlm.nih.gov/geo/

Up-regulated or higher (497):
Prmt2ip, Hpf1, 3110001I22RIK, Pramel52-ps, Abhd13, Acer3, Adam17, Adgra3, Adh5, ADSS, Afdn, Aff1, Agfg1, Ahdc1, AI314180, Ak4, Akap1, Akap12, Akap17b, Amfr, Ankrd17, Ankrd44, Anxa7, Ap1g1, Api5,
Appl1, Arcn1, Arf1, Arfip1, Arhgap11a, Arhgap12, Arhgap28, Arhgef7, Arid5b, Arih1, Arl6ip1, Aspm, Asxl1, Atad1, Atf7ip, Atg16l1, Atg5, Atosa, Atp11a, Atp2c1, Atp6v1h, Atxn1l, Atxn2l, AU015836, AU022751,
Auts2, B4galt4, Bcat1, Bcl2l10, Bmi1, Bmp15, Bmpr1b, Bms1, Brox, Btg4, C2cd5, C87414, Camsap3, Cand1, Canx, Capza1, Ccdc186, Ccdc6, Ccnb1, Cd164, Cdc25a, Cdc42, Cdv3, Cecr2, Cert1,
Chaf1a, Champ1, Chd9, Chek1, Cltc, Cmpk2, Cnot11, Cnot12, Cnot6l, Cnot7, Cnpy4, Cnst, Col6a4, Col6a6, Cop1, Copb1, Copb2, Cops4, Coro2b, Crnkl1, Cs, Ctnnb1, Ctps1, Cttnbp2nl, Cul4b,
Nopchap1, Pramel48, D6Ertd527e, Dazl, Dbf4, Dcaf7, Dcbld2, Dclk2, Ddx3x, Ddx47, Depdc7, Dgkd, Dicer1, Dkc1, Dld, Dnaja1, Dnaja2, Dnajb1, Dnajb4, Dnm1l, Dnmt1, Dock7, Dstyk, Dym, Dynll2,
Pramel55, Ube2q2l, E330034G19Rik, Edrf1, Ehd4, Eif1, Eif2s2, Eif4e1b, Eif4g2, Eif4g3, Eif4h, Eif5, Elmod2, Eloc, Elovl5, Elp2, Eri1, Ermp1, Ern1, Etnk1, Extl1, Fam117b, Fam199x, Fam53c, Fbrsl1,
Fbxo11, Fbxo28, Fbxo34, Fbxo42, Fbxw14, Fbxw16, Fbxw21, Fbxw26, Fbxw28, Fcf1, Fchsd2, Fgd6, Fhip1a, Fip1l1, Fmn2, Fnbp1l, Foxj3, Foxk1, Foxo1, Foxo3, Fstl1, Fus, Fyn, G6pdx, Gcnt4,
Gda, Gdap1, Gdpd1, Gfm1, Gga3, Ggct, Glce, Gli3, Glrx, GM10040, Pramel51, Pramel23, Pramel27, Zfp970, Gm14654, Gm15681, Gm2042, Gm21244, Gm28437, Gm28661, Gm29216, Gm45062, Pramel58, Gm6264, Pramel59,
Gm9531, GM9864, Gpbp1, Gspt2, Gtsf1, Gyg1, H2-T22, H3f3a, Haus3, Haus8, Hdac2, Hexd, Hif1a, Hivep1, Hjurp, Hmgb2, Hmgcs1, Hmgn1, Hnrnpf, Hnrnpk, Hnrnpul2, Hsp90aa1, Hspa4, Hspa8, Hspa9,
Hsph1, Iars1, Igf2bp2, Il17rd, IL1F9, Incenp, Intu, Ipcef1, Ippk, Jade2, Jak2, Katnbl1, Kbtbd7, Kbtbd8, Kdm1b, Kdm5d, Khdc1b, Khdrbs1, Kidins220, Kif14, Kif5c, Kit, Klhl12, Knstrn, Kpna6,
Kras, Larp4b, Lcp1, Lmo7, Lrig1, Lrrc8b, Lrrfip1, Lsm14b, Luzp1, Mad2l1, Map4k5, Mapk1, Mapre1, Mark2, Mastl, Mat2b, Matr3, Mbtd1, Mcm6, Mcoln1, Mdm4, Meis2, Mfhas1, Mid1, Mllt10,
Mllt3, Mpdz, Mphosph6, Mrtfa, Mtfr2, Mtmr14, Mybl2, Myo10, Myo19, Myo5b, N4bp1, Naa30, Naa50, Nasp, Natd1, Nav2, Ncapg, Ndufb11, Nexn, Nfxl1, Nfya, Nfyc, Nin, Nkd1, Nlrp4a,
Nlrp4b, Nlrp4f, Nlrp9b, Nobox, Noct, Nono, Npc1, Npm1, Nrap, Nrf1, Nudc, Nuf2, Nup214, Nup88, Obox1, Obox2, Obox5, Ogt, Oog1, Oog3, Oog4, Orc5, Osbpl9, Oser1, Pabpc4,
Pacsin2, Paip1, Paip2b, Papola, Pcbp2, Pcgf6, Pcnt, Pcnx1, Pdcd7, Pde3a, Pdia6, Phf8, Phospho2, Picalm, Pik3cd, Pik3r1, Pla2g4c, Plaa, Plat, Plce1, Plk4, Pnpla3, Pole4, Pom121, Ppip5k2,
Ppm1b, Ppp2ca, Ppp2r5a, Ppp4r2, Prc1, Prickle1, Prr18, Prrc2a, Psme4, Ptpn21, Ptprf, Rab3gap1, Rab6a, Rab7, Rad51, Ranbp9, Rars1, Rassf5, Rbbp7, Rbm18, Rbm33, Rbm7, Rbpms2, Rdx, Rest,
Rfpl4, Rfwd3, Rgs2, Rhpn2, Rimkla, Rlim, Rmnd5a, Rnaset2b, Rnf185, Rnf2, Rnf216, Rnf38, Rpl37rt, Rps7, Rragc, Rrm2b, Rspo2, Rybp, Sart1, Scg3, Scyl2, Senp1, Setd1b, Setd4, Sf3a3,
Sf3b2, Sfmbt1, Sfpq, Sfr1, Shroom3, Ski, Slain1, Slain2, Slc23a2, Slc38a6, Slc39a10, Slc39a6, Slc6a9, Slc7a11, Smad4, Smu1, Sp110, Spata2, Stau1, Stk32a, Stk35, Stk36, Strn, Stt3b, Sufu,
Suz12, Syne3, Synj1, Tacc2, Tanc1, Taok1, Tbc1d15, Tbc1d22b, Tcea1, Tcl1b2, Tdrd1, Tent4a, Tet3, Tex10, Tgfb2, Tiparp, Tjp1, Tlcd2, Tm9sf2, Tmem168, Tnpo1, Trim27, Trim61, Trim75, Tsc22d1,
Ttll4, Tubb3, Tulp4, Txndc9, Txnip, Ubap2, Ube2d3, Ube2g1, Ube2k, Ubn1, Ubp1, Uhmk1, Uhrf1, Umodl1, Unc5c, Usp46, Usp7, Usp9x, Vcpip1, Vps26a, Vrtn, Wasf2, Wasl, Wbp11, Wdr20,
Wdr37, Wdr43, Wdr76, Wdtc1, Wee2, Ypel5, Ywhae, Ywhag, Zbed3, Zbtb18, Zc3h6, Zcchc10, Zcchc8, Zfhx3, Zfp277, Zfp57, Zfp592, Zfp655, Zfp664, Zfr, Zfp750, Zp3

Down-regulated or lower (498):
Rgs3, Atp1a1, Hyal2, Agap3, Dera, Dap3, Qsox1, Nlrp14, Tex15, Actg1, Atg4b, Ralgds, Efcab6, Macf1, Igbp1, Ier5l, Surf4, Gys1, Pias4, Chchd2, Hps6, Bod1l, Lamb1, Atf6, Tspyl4,
Dlgap4, Polr2c, Tubb2a, Brdt, Cdk20, Hdgf, Rpl7a, Lyplal1, Elp3, Fpgs, Tmtc1, Tpx2, Izumo1r, Ercc2, Prex1, Ctsh, Pramel13, Maea, Aldh2, Txnrd1, Nup62, Atrx, Xpo5, Rhobtb2, Trim28,
Ubxn4, Rrp8, Tmem201, Astl, Ddx28, Apeh, Tubg2, Rcan3, Pdcd2l, Pkm, Tbc1d10b, Ubr4, Oas1d, Plxnb2, Slc25a19, Raly, Cd9, Selenow, Hmces, Rapgef1, Ubl3, Clta, Rps7-ps3, Tmem108, Peak1,
Rpl21, Pofut2, Pabpc1l, Dnmt3l, Rnf114, Hdlbp, Ptma, Edem2, P4hb, Smad2, mt-Nd4, Uba1, Edc4, Pcyt1a, Aurka, Ppp1r10, Tuba3a, Setx, Kdm2b, Spry4, Slc45a3, Ubc, Vps4a, Cenpf, Nlrp9a,
Skp1, Ciapin1, Kif17, Nrdc, Copg1, Fmnl3, Cd7, Ube2s, Sec16b, Fbxw8, Tmem255b, Cdc5l, Usp30, Nav1, Rasa4, Plrg1, Adcy5, Add1, Klhdc3, Mpped1, Myo1e, Spag1, Mprip, Csnk1a1, Yap1,
Rpl32, Patj, Tmem87a, Heatr5b, Kif23, Pla2g4e, Myl12a, Wdr5, Txn2, Abhd4, Usp19, Bmp5, Mrps33, Ints3, Rab5c, Sdc1, Zar1, Lrrc17, B4galt6, Dbndd1, Carhsp1, Mfn1, Calr, Cdo1, Dcaf5,
Zcchc17, Mfrp, B4galt2, Stard13, Commd2, Nlrp5, Banp, Qars1, Uchl1, Eya3, Kash5, Gnai2, Rbm38, Nup153, Cpa1, Chd8, Zdhhc8, 6030458C11Rik, Camk2g, Zfp598, Mgat1, Hip1r, Stard7, E2f4, Rnf187,
Odc1, Gucy2e, Sh3rf2, Mthfd1, Fbp1, Tmbim6, Fancc, Tnip1, Aldh7a1, Disp1, Gdf9, Alkbh5, Srp54b, Nop56, Lypd3, Oas1c, Plk1, Kif20b, Ephb6, Sgsm1, Cd164l2, Jpt1, Mon2, Kpna7, Rab3d,
Atp6v1c1, Mfsd2a, Slc12a7, Tulp3, Epn2, Ccno, Ano10, Cdc42se2, Smox, Nipsnap2, Tacc3, Dnah8, Ice1, Psrc1, Fam90a1a, Myo1c, Kat6b, Ublcp1, Ext1, Furin, Scaf11, Txnl1, Txndc5, Tmcc2, Nap1l4,
Gm28438, Dynlt1b, Camta1, Ttc27, Pwwp3a, H13, Tent5b, Abcb9, Ap2m1, Oas1e, Rack1, Elof1, Fbh1, Rplp1, Phc2, Pcm1, Tbc1d14, Creld2, Retreg3, Cds1, Rbm42, Map4, Mos, Mea1, Mcm10,
Rras2, Atf6b, Ooep, Ppm1l, Lratd1, Stat3, Tcf25, Slc25a38, Ndufs2, Smarcd2, Ube2t, Traf4, Atp6-ps, Nusap1, Bub1b, Gm15459, Gde1, Zfp108, Clip2, Eps15l1, Cdk2ap2, Paip2, Tk2, Cpsf4l, Serf2,
Oas1h, Ap1b1, mt-Nd1, Nos1, Arrdc1, Pxdn, L3mbtl2, Sugt1, Iqgap3, mt-Co1, Srm, Erich5, Foxk2, Tsg101, Bod1, Cnppd1, Ranbp3, Mier2, Snx22, Ddx49, Limd1, Laptm4b, Adrm1, Ppp1cc, Cct3,
Dtx2, Ap2b1, Tmem109, Fbxw22, Ppia, Tubb6, Tmem14c, Abcf3, Ninj2, Cmya5, Sipa1l1, Atp6v1a, Bmp6, Alms1, Mlf2, Gdi2, Med26, Anapc5, Rpl11, Eef2, Pik3r4, Lman2, Pgs1, Lrp5, Ubb,
Tpd52, Pramel26, Mrpl9, Deptor, Rapgefl1, Trafd1, Trim60, Bnc1, Kmt2b, Accsl, Klhl18, Ybx3, Scap, Kmt2c, AC163611, Eif1b, Ninj1, Lars2, Aars1, Fbxw25, Fbxw18, Actr1a, Slc25a5, D8Ertd738e, Aco2,
Degs1, Rnaset2a, Utp4, Fcgbp, Syne2, Yipf1, Pramel57, Duxbl1, Exd1, Tle6, Mcm5, Anxa6, Cd177, Eif6, Rabac1, Eno1, Elobl, Clptm1, Fem1a, Gbf1, Mycbp2, Pls1, Icmt, Ticrr, Gm8801,
Mus81, Brca2, Atp6ap1, Pcid2, Sympk, Atp2a2, Atp5pb, Ap1m2, Sumo3, Utp20, Smc1a, Galnt6, Map2k2, Fxr2, Tmem214, Ogdh, Padi6, Dst, Akr1b1, Dppa3, Khdc3, Fdft1, mt-Nd5, Sack1g, Abl2,
Bptf, Rpa1, Ldhd, Gja4, Mapk3, Arl8a, Cul1, Arrdc2, Ftdc1, Dcaf8, Zfp574, Oaz1, Clptm1l, Rps12-ps3, Pdia3, Hspa5, Slc44a2, Sec22a, mt-Nd6, Bpgm, Emilin2, Cdca5, H1f8, Serpinc1, Pebp1,
Tmem259, Trip12, Lgmn, 2700049A03Rik, Cpeb3, Pabpn1l, Eef1b2, Kctd3, Aph1a, Tinf2, Akt1s1, mt-Co2, Rpl18a, Tpt1, Tubb2b, Me1, Glrx5, Mki67, Espl1, Fbxw24, Tfap2e, Ddb1, Gcn1, mt-Co3, Eef1a1,
Mindy1, Cenps, Dnmt3a, Gnb4, Dedd, Abcb8, Smarca4, Dnai7, Sf3b5, Tex2, Cers6, Kars1, Zp1, Rubcn, Mms19, Smarca2, Dnajc3, Aldh9a1, Hddc3, Gm18765, Mtus1, Rps10, Lrp1, mt-Atp8, Tuba4a,
Orai1, Zmynd19, Sec13, Zbtb8b, Anapc7, Klhl8, Ppp2r1a, mt-Nd2, D7Ertd443e, Nucleolin, Kdm4a, Mdh1, Rnf25, Mcm2, Ldhb, Smc4, Birc5, Nup98, Mcm3ap, Gm19680, Phb1, Gfer, Apc

Gene set: YAP Oocyte Knockout GSE74344
Study: GSE74344
